Common Derivation Plasmacytoid Bcl11A GSE105827 1
Mus musculus, Enrichr library RNAseq Automatic GEO Signatures Mouse

Study: GSE105827
Set type: genes differentially expressed between conditions of a GEO RNA-seq study

Up-regulated or higher (250):
Cd209g Btnl4 P2rx6 Aspa Ctsf Stk39 Cd5l Il1a Tbxas1 Ighv1-4 Ighv8-8 Ctsd Kcnk13 Sh3bgrl2 Fcgr1 Ms4a14 Fcmr Angptl4 Snx24 Vcam1 Slc16a9 Slc7a7 Fgf1 Ighv2-6 Ighv1-64
Cd22 Atf3 Ighv1-59 Hfe Cfb Pla2g2d Slc12a2 Ms4a1 Cd163 Sema6a Cd55 Fos Lipa Art2a Rnf144b Kcnj16 Sh3bp5 Cd86 Ccr3 Rab20 Igkv13-85 Stab2 Dchs1 Cpq Dusp6
Serpina3g Il18bp Mmp27 Trim47 Hmox1 Mrap Rab3il1 Tmem65 Slc39a12 Dmpk Lgmn Glul Vsig4 C2 Ucp3 Tgm1 Selenop Cd19 Rims3 Siglec1 Myo10 Epb41l3 Pdzk1 Itgad Nav1
Tmem26 Ighv1-14 Rasgrp1 Kcnq1 Gbgt1 Mertk Ighv9-3 Hes1 Pik3c2b Csf1r Itgb5 Tmem106a Ptgs1 Pdgfc Kitl Scd1 Jup Fosb Serpine1 Tgfb2 Igkv3-5 Mylip Kcna2 Igkv8-30 Dusp1
Ttyh2 Spic Ighv7-3 Rragd Cd81 Nr1d1 Gm5345 Fcna Pald1 Slc11a1 Osgin1 Acp2 Ephx1 Vstm4 Igkv1-110 Aplp2 Mafb Pmp22 B3gnt7 Slc40a1 Gpd1 Slco2b1 Cpeb3 Apoe Chp2
Adgre1 Adgre4 Jchain Iigp1c Igha Rxra Cxcl10 Itga9 Ppfibp2 Plxna1 C1qc Lpl Rgl3 Rasgef1b Snta1 Ccdc148 Fcgrt Sema6d Ighg2c Ccl12 Axl Pgap1 Mrc1 Cxcl16 Igkv1-135
Tgm2 Slc45a3 Lrp1 Ckb Plcl1 Slc1a3 Dhrs3 Abcc3 Bank1 Paqr9 Serpina3f Cd83 Wdfy3 Abca1 Tmem273 Snx8 Ms4a7 Igkv4-57 Ifit3 Pparg St6galnac2 Mpzl1 Fblim1 Clec4n Pla2g15
C4b Ighv1-39 Sult1a1 Abcg1 Il18 Timd4 Pld3 Fmn1 C1qb Ifit3b Sdc3 Ighv1-82 Cbr2 Gbp2 Cd209f Pigz Bmal1 Igkv6-17 Hpgd Odad3 Gpr34 Myo1e Unc5a Lilra5 Gas6
Gdf15 Tmem51 Igkv4-57-1 Pou2af1 Fcrl1 Gfra1 Hpgds Rag1 Trf Nr1h3 Gfra2 Hspa1a Cxcl9 Ighv1-75 Treml4 Snx25 Lima1 Prnp Tnfsf15 Marco Pcolce2 Bmp2 Col14a1 Prkar1b Adrb1
Luzp1 Igf1 Clec4a1 C1qa Asb2 Frmd4b Colq Pxdc1 A4galt Slc7a8 Igkv14-100 Sgk1 Igkv1-117 Lmna Ighv3-8 Cmbl Wwp1 Myo9a Dysf Igkc Id2 Hivep2 Ighv1-9 Nxpe5 Sulf2

Down-regulated or lower (248):
1700028J19Rik 2310022B05Rik A530064D06RIK Aacs Abhd6 Adgrg5 Adora2a Adra1b Ak8 Aldh1b1 Aldoc Angpt4 Aox2 Ap1m2 Apod Arhgap22 Arhgef10l Arl6ip5 Asb6 Ass1 Atp1b1 Atp2a1 BC025920 BC147527 Bex6
Bloc1s2 Bmyc Bri3bp Bst2 Calm4 Camsap3 Ccdc162 Ccr2 Ccr5 Cd200 Cd209a Cd209d Cd300c Cd300lg Cd7 Cd8b1 Cdc14b Cdh22 Cdh5 Cldnd1 Clec10a Clec11a Clec4g Clec9a Col17a1
Col23a1 Cox6a2 Cpt1c Ctsh Ctsw Cxcr3 Cyp51 Cyp7b1 Dctn6 Ddr1 Dipk1a Dusp9 Duxbl1 Nbl1 Erg28 Erln F13a1 Fads3 Fam110a Fam117a Fam89a Fbxl13 Fdft1 Fdps Fgfr1op2
Fhit Fn1 Foxr1 Gapt Gcm2 Gfra3 Gm10109 Gm11346 Gm12253 Gm13092 GM14548 Gm28437 Gm3636 Gm3739 Gm4332 Gm6189 Gna11 Gnb4 Gng10 Gpm6b Gpr162 Gpr171 Gpr18 H2-Oa Haao
Havcr1 Hhex Hmgcs1 Hmgcs2 Hmgn3 Hoxa7 Hsd11b1 Idi1 Iglc3 Iho1 Irf8 Irgc Itgb7 Kbtbd11 Kcng1 Kcnk12 Kctd14 Khk Kif5a Klhl42 Klk1 Klk1b27 Klra17 Klrd1 Kynu
Lag3 Lair1 Ldhb Lefty1 Lilra6 Lrrc42 Ly6a Ly6c2 Ly6d Lynx1 Lysmd2 Magee2 Met Mgl2 Mmgt2 Mgat1 Mok Msmo1 Myh13 Nek6 Nfe2l3 Nim1k Nrg1 Nudt16 Nudt19
Nxnl1 Nxpe1-ps Obscn Olfm1 Or10aa1 Or2m12 Orai3 P2ry14 Pacsin1 Padi1 Pdia5 Pdlim1 Pdzd4 Pgam2 Phf11b Pir Pkdcc Pkib Pkp3 Plac8 Pld4 Plod2 Pmepa1 Pnck Ppfia4
Ppm1m Prkag2 Prrt3 Prss30 Rab3ip Ramp1 Rgs10 Rgs18 Rnase6 Robo2 Robo3 Rpgrip1 Rpl31-ps8 Rragb Rubcnl Rwdd2a Ryr1 Scimp Selplg Septin4 Serpinc1 Serpinh1 Sh2b2 Sh3bgr Siglech
Sigmar1 Sla2 Slamf9 Slc22a12 Slc2a6 Slc52a3 Lat2 Smim24 Smim5 Sms Sms-ps Acat2 Sp140l2 Spint2 Spn Sqle St3gal4 Sting1 Stox2 Stum Sv2a Syngr2 Tagln2 Tbxa2r Tcstv6a
Tcstv6b Them6 Tifab Tlr3 Tmem221 Tmem254 Tmigd3 Tnni2 Tpm4 Trappc5 Trav14n-3 Trex1 Trmt112-ps2 Tsc22d1 Ubl7 Upb1 Upk1b Usp18 Vkorc1l1 Wars2 Ybx3 Zfp600 Zfp784
